Gene set: Triggering A1-Like Tri-Glial Dysfunctions GSE156542 2
Species: Mus musculus
Database: Enrichr library RNAseq Automatic GEO Signatures Mouse
Study: GSE156542
Set type: genes differentially expressed between conditions of a GEO RNA-seq study

Up-regulated or higher (250):
Abca8a Abhd17a Acaa2 Acacb Aco2 Acsbg1 Acsf2 Acvr1c Adamts9 Adamtsl3 Aldh1a1 Aldh2 Aldoc Amhr2 Angpt1 Aox1 Atp1b2 Atp5f1a Atp5f1d Atp5mc3 Atp5po B2m Bgn Bsg Btnl7-ps
C1qa C1qb C1qc Camk2n1 Camk2n2 Capns1 Ccdc85b Ccdc85c Ccnb1ip1 Ccnd3 Cd38 Cdh22 Cebpa Chchd10 Chchd2 Chi3l1 Ckb Clu Cnnm4 Coa5 Cox5b Cox6a1 Cox7a1 Cox8a Cpe
Cpt1a Ctnnd2 Ctsb Ctsd Ctsl Ctss Cx3cr1 Cxcl14 Cyba Dbi Dbx2 Dcn Ddah1 Ddn Decr1 Dexi Dio2 Dmp1 Dtnbp1 Elovl2 Enho Epas1 Eps8 Etfb Extl1
F3 Fam107a Fam135a Fam162a Fam20a Fbln1 Fcrl2 Fgfrl1 Fmod Foxb2 Ftl1 Fzd9 Gfpt2 Glrx5 Gnas Gpam Gpc5 Gpnmb Gpr37l1 Gpx3 Grn H1f10 H2-D1 H2-K1 Hacd2
Hadhb Hbegf Hexb Hey1 Hpgd Hsd11b1 Hsdl2 Hspb1 Hspb6 Htra1 Id1 Ifi27 Igfbp2 Ip6k3 Irf2bpl Itgb5 Itpkb Jund Kcnc3 Kcne5 Kcng4 Kcnq4 Klhdc7a Lag3 Lcat
Ldha Ldhb Lgals3bp Lix1l Loxl2 Lrrc75b Lyz2 MARC2 Mdk Mpc2 Mpeg1 mt-Co1 mt-Cytb mt-Nd2 mt-Nd4 mt-Nd5 mt-Nd6 Mxra7 Naprt Ncan Ncbp2as2 Ndufb10 Ndufs3 Ngef Nicol1
Ntsr2 Nxn Odc1 Mia Oxct1 Papss2 Pard3 Pbxip1 Pcsk1n Pfkfb3 Pfkm Pfkp Pgk1 Pgpep1 Phka1 Phyh Pla2g7 Plac9 Plcb1 Plin2 Pm20d1 Pmepa1 Pmm1 Pon2 Ppp1r1b
Ppp1r3c Ppp2cb Prdx6 Prkcd Prkd1 Prrg2 Psd2 Pth1r Pygm Qprt Rab5if Ramp1 Rasl12 Rbp1 Rbpms2 Rcbtb2 Rgcc Rida Rnaset2a Rnaset2b S100a1 S100a13 Samd4b Scand1 Scara3
Scn1b Scrg1 Scrt1 Sdc3 Sdc4 Serpina3n Serpine2 Slc1a2 Slc22a4 Slc25a34 Slc37a2 Slc3a2 Slc41a1 Slc7a10 Slc7a5 Smim3 Smyd1 Sod3 Sox9 Stk40 Sucnr1 Me1 Thrsp Tmem100 Tmem176a
Tmem176b Tmem82 Tnfrsf19 Tnfrsf1a Trem2 Trnp1 Trpm5 Tssc4 Tst Ttr Txn2 Tyrobp Ube2m Ube2s Ucp3 Uqcr10 Usf2 Vegfb Vstm2l Vti1b Wfs1 Wwc1 Xylt1 Ybx1 Zfp428

Down-regulated or lower (250):
4933428G20Rik, 5031439G07Rik, A2m, Aatk, Abca2, Abcc12, Abl1, AC109138.1, Adamtsl1, Adgrg6, Ado, Aebp1, Agap1, Agpat4, Ankrd28, Ano1, Apc, Aplp1, Arhgap23, Arhgef10, Arsg, Aspa, Atp11a, Atp8b1, Atraid,
Bche, Bmp2k, Bpgm, Calr4, Carhsp1, Carns1, Ccdc3, Ccdc88a, Ccp110, Cdk19, Cdkn1c, Cenpb, Cers2, Cldn11, Clmn, Cntn2, Col23a1, Cpm, Cpne2, Cpox, Csrp1, Cyp2j6, Daam1, Dennd5a, Dip2a,
Dmpk, Dock10, Dock5, Dock9, E130308A19Rik, Edil3, Efhd1, Efnb3, Enpp2, Enpp6, Epn2, Erbin, Ermn, Etnppl, Evi2a, Fbxo32, Fgl2, Fnbp1, Foxb1, Frmd4b, Fxyd6, Fzd1, Gab1, Galnt6, Garre1,
Gas7, Gatm, Gjc3, Gli1, Gltp, Glul, Gpld1, Gpm6b, Gpr153, Gpr179, Gpr37, Gprc5b, Grb14, Gria1, Grin2c, Grm3, Gstm7, Hhip, Hnrnpdl, Hopx, Hycc1, Il1rap, Inf2, Itih3, Josd2,
Jph1, Kat6a, Kazn, Kcnj16, Kif13a, Kif13b, Kif21b, Klhl4, Lamc1, Ldlrad3, Lgr6, Lrrc8b, Lrrn1, Mal, Map4k4, Map6d1, Map7, Mast3, Mast4, Mc5r, Mobp, Mog, Mr1, Mag, Myo6,
Myrf, Nbas, Ndrg1, Neo1, Nfasc, Nfe2l3, Nid1, Nkain1, Nkain4, Nnat, Npc1, Cnp, Nxt2, Opalin, Otud7b, P4ha3, Pacs2, Pcolce2, Pde8a, Pex5l, Pgm5, Phgdh, Phldb1, Picalm, Pik3r1,
Plat, Pld2, Plekha1, Plekhg1, Plekhg3, Plekhh1, Pllp, Plp1, Pls1, Plxnb3, Pogk, Ppfibp2, Ppp1r16b, Ppt1, Prickle1, Prkd3, Prox1, Psat1, Ptgds, Ptma, Ptprd, Ptprz1, Qki, Ralgps1, Rasal1,
Rassf2, Rcbtb1, Rdh5, Reep3, Rffl, Rfx4, Rhog, Rnf13, Sec11c, Sec14l5, Secisbp2l, Sema4d, Septin4, Serinc5, Sh3d19, Slain1, Slc12a2, Slc1a3, Slc20a2, Slc25a18, Slc44a1, Slc4a2, Slc6a11, Slc7a11, Slk,
Sned1, Snrnp70, Son, Sox10, Sox8, Srcin1, Srebf2, Srpk3, St6galnac3, Stard4, Stmn4, Stxbp3, Sulf2, Sypl1, Tardbp, Tet3, Tgfb3, Tmc6, Tmcc3, Tmem125, Tmem178b, Tmem278, Tmem47, Tmem63a, Tmie,
Tmod1, Tmod2, Tmtc2, Tppp, Trim36, Trim9, Tspan2, Ttyh2, Tubb4a, Tulp4, Txndc16, Tyro3, Unc5b, Usp54, Utp14b, Vldlr, Washc2, Wnk1, Wnt7a, Wscd1, Ypel2, Zeb2, Zfhx2, Zfp280c, Zfp536
